# CPC006 HA1E 6H-BRD-K41859756-10.0

Organism: Homo sapiens
Source: Enrichr library LINCS L1000 Chem Pert
Set type: genes differentially expressed after treatment with a drug or compound
Resource: https://clue.io/

Up-regulated or higher (90):
ACP1, ACTN2, ADH5, AOX1, ARHGEF3, ASRGL1, ATG4B, ATP11B, BBLN, BSPRY, C2CD5, C5, CAPN10, CASP8, CCL25, CD80, CFAP410, CHST5, CNTN1, COQ8A, CRTAP, CYP2W1, CYP51A1, DDX19A, DECR2,
DICER1, DMWD, DUSP26, DVL1, ENSA, EPAS1, EPN2, EPOR, ERLIN1, FBXO9, FNBP1, FRS3, GADD45A, GDI2, GID8, GM2A, GNG12, GOLGB1, HFE, HNRNPH2, HSD17B11, HSP90B1, HSPH1, IFI44L, IGHM,
ITCH, ITGA8, JUN, KIF15, LGALS8, LOC100508797, MAPKAPK5-AS1, MELK, MNAT1, NREP, OSER1, PAX8, PHGDH, PLSCR2, PODXL, POLD4, POLG2, PSORS1C2, PTK2B, RBM15B, RETREG2, RFX1, RIMS2, RITA1, RPA2,
SASH3, SLC14A2, SLC29A1, SLC30A10, SNAPC3, SOD2, SPPL2B, SRC, SRGN, TJAP1, TNC, TPM1, UBE3B, WASHC3, ZNF586

Down-regulated or lower (35):
ACSBG1 CCDC59 ARHGDIA BTF3 DCAF6 ATG9A OGFRL1 PSMD9 LINC01565 CREB3L1 C11orf71 BABAM2 BBS4 ART3 AICDA MAPKAPK2 DGCR11 BTBD3 SLCO5A1 DDX3X ARID5B HOMER2 CCDC81 DRAM1 CARMIL1
FOXG1 CBX8 BAHCC1 AMDHD2 PRCP CYSLTR2 WASHC4 B9D2 MYO10 RECK
